Organism: Homo sapiens
Source: Enrichr library LINCS L1000 Chem Pert
Set type: genes differentially expressed after treatment with a drug or compound
Resource: https://clue.io/

Up-regulated or higher (61):
DPYSL4, LOC100170939, TALDO1, ZNF83, C14orf93, ZNF862, ERGIC3, ANKRD12, CD81, ATG12, CDC42SE1, SYNGR3, TMEM231, ABCA1, CANT1, CUL9, FLT1, AKR1C1, TANC2, CTAG2, CASKIN2, ING1, KIF22, ZNHIT3, METTL4,
KRT31, KCNQ1, XK, INF2, DNAJC16, IL22RA1, ZNF787, EBP, BAX, ZNF148, EP300, ALOX5AP, CEP97, RPL21, ZNF821, CTF1, LIMK2, ZNHIT2, GJB3, ZNF783, SEC63, TAX1BP1, TIPARP, KCND3, ADRA2B,
CCL18, SASH3, NRF1, ZNHIT6, CLN3, RPAP1, HBS1L, CWC25, EYA2, ZNF79, GBE1

Down-regulated or lower (20):
AQP9, ATG3, ATP2A3, B3GAT3, CACNB1, CCND3, CCNH, CDC14B, DAXX, DYRK1B, EED, ENPP1, FAM234B, FKBP4, HLCS, IL16, ITGB4, NPRL3, RB1, RETREG2

Set: CPC002 VCAP 24H-guggulsterone-10.0
